Gene list: CRCGN008_HEPG2_24H:F06
Species: Homo sapiens
Database: Harmonizome dataset Carcinogenome Chemical Perturbation Carcinogenicity Signatures
Description: n-butyl chloride 1.27 um perturbation at 24 h in HEPG2 (Carcinogenome)
Set type: small molecule perturbation
Association: gene-small molecule perturbation associations by differential expression of gene following small molecule perturbation
Measurement: gene expression by L1000 assay

Increased expression (28):
- GPER1 (G protein-coupled estrogen receptor 1)
- INPP4B (inositol polyphosphate-4-phosphatase type II B)
- GSTZ1 (glutathione S-transferase zeta 1)
- AMDHD2 (amidohydrolase domain containing 2)
- MYLK (myosin light chain kinase)
- P4HTM (prolyl 4-hydroxylase, transmembrane)
- MLLT11 (MLLT11 transcription factor 7 cofactor)
- LCN2 (lipocalin 2)
- ST3GAL5 (ST3 beta-galactoside alpha-2,3-sialyltransferase 5)
- PEX11A (peroxisomal biogenesis factor 11 alpha)
- EVL (Enah/Vasp-like)
- PRR15L (proline rich 15 like)
- SNAP25 (synaptosome associated protein 25)
- VGLL4 (vestigial like family member 4)
- PAF1 (PAF1 component of Paf1/RNA polymerase II complex)
- EGF (epidermal growth factor)
- PARP2 (poly(ADP-ribose) polymerase 2)
- CHN1 (chimerin 1)
- SLC37A4 (solute carrier family 37 member 4)
- JADE2 (jade family PHD finger 2)
- TBP (TATA-box binding protein)
- TIPARP (TCDD inducible poly(ADP-ribose) polymerase)
- FOS (Fos proto-oncogene, AP-1 transcription factor subunit)
- NAV2 (neuron navigator 2)
- ATP6V0E2 (ATPase H+ transporting V0 subunit e2)
- APOD (apolipoprotein D)
- SLC66A2 (solute carrier family 66 member 2)
- APOM (apolipoprotein M)

Decreased expression (22):
- MAPK13 (mitogen-activated protein kinase 13)
- PCNA (proliferating cell nuclear antigen)
- GTPBP8 (GTP binding protein 8)
- SLC35F2 (solute carrier family 35 member F2)
- HACD3 (3-hydroxyacyl-CoA dehydratase 3)
- IARS2 (isoleucyl-tRNA synthetase 2, mitochondrial)
- LDHD (lactate dehydrogenase D)
- DHRS7 (dehydrogenase/reductase 7)
- HLA-DMA (major histocompatibility complex, class II, DM alpha)
- CCNB1 (cyclin B1)
- HSPA8 (heat shock protein family A (Hsp70) member 8)
- CASP7 (caspase 7)
- CCNH (cyclin H)
- DERA (deoxyribose-phosphate aldolase)
- CYP26A1 (cytochrome P450 family 26 subfamily A member 1)
- RBM34 (RNA binding motif protein 34)
- ALDH7A1 (aldehyde dehydrogenase 7 family member A1)
- GDPD2 (glycerophosphodiester phosphodiesterase domain containing 2)
- GSDMD (gasdermin D)
- GCH1 (GTP cyclohydrolase 1)
- SNCA (synuclein alpha)
- LY6D (lymphocyte antigen 6 family member D)
